UPF-1069
Homo sapiens, Enrichr library LINCS L1000 Chem Pert Consensus Sigs

Set type: genes differentially expressed after treatment with a drug or compound
Resource: https://maayanlab.cloud/sigcom-lincs/#/Download

Up-regulated or higher (244):
ID4, APMAP, ABAT, POLR1C, PDK3, NPY, SV2C, RRN3, IGFBP5, CHSY1, NDRG2, RRAS2, MKI67, CDH1, UBR7, STMN2, ARHGAP32, MTCL1, HPGD, TKT, KANK1, TSPAN7, RGS4, ID1, ALCAM,
PHLDA1, SPRR1B, ERG, TBC1D31, BCL2, DHFR, COL18A1, LMO3, CELSR2, MYBL1, MAOA, TMSB15A, CDC20, KIF14, PCLO, GLUL, PTGER4, MFAP3L, SCD5, SACS, GOLGA8H, SLC26A2, PRKDC, HLA-DOB, TF,
MGP, DTL, PRR11, F12, DDX17, CD83, HGSNAT, EMP1, SCAND1, KRT13, NEFM, SCN3A, SNAP91, MREG, CASP2, CDC7, FEM1C, ZNF512B, TAC1, FGF13, MDN1, GCH1, SIRT3, RRP8, EIF2S3,
IFI6, TRIB2, PODXL, SPRR3, PRR7, TMEM158, ASPM, STK39, ZWINT, RUFY3, KRT5, ELF5, DKK1, CRABP1, GINS1, CD200, HOPX, SERPINI1, ZIC1, HNRNPL, CCNA2, SPINK2, KDM3A, CLEC2B, DUT,
CAPN3, SNAP25, PRAME, PDE4B, S100B, TACSTD2, DNAJC7, ORC6, CAMK2B, ANP32E, TP63, CHI3L2, CTNNB1, OLFML2A, HBB, CSRP2, NRGN, WWOX, RNASE3, RAB27A, HNRNPA3, VAMP1, PTPRD, PRC1, MCM6,
NCALD, SDC1, SEH1L, NDRG1, BACH2, RFC5, DBI, AZGP1, FGF1, ARHGEF9, HAT1, USP11, LEF1, WEE1, ARAP2, PASK, EGR2, GPM6B, PCLAF, SPTBN1, ABLIM1, MMP12, EIF5A, CDCA4, SYT1,
WIF1, PCDH9, SLC5A6, MYCBP2, CENPU, CRYM, PKIA, GATA3, S100A7, DCT, CENPE, LMNB1, CEP55, MDC1, CST7, MCM3, ALDH5A1, CDH2, KRT15, GUCY1A1, NDRG4, FABP7, RRM1, TYRP1, RRM2,
SLC37A4, LMO2, TSPYL4, NSG2, TPX2, NRN1, IER2, VCL, APOBEC3B, ACKR3, GLDC, HILPDA, NTRK2, SEC14L1, NRIP3, PTCH1, KRT6A, MCM4, ARL6IP1, DLK1, KCNJ16, S100A9, EAF2, SLC6A1, SLC9A6,
BLM, BEX1, ATAD2B, AQP3, GOLGA8A, KCNS3, SPOCK1, FEN1, SLC35D1, GATM, HMGB2, SMC2, VSNL1, NAV2, MYT1L, MTMR4, PDE8B, ENTPD3, FGFR3, FUBP1, COCH, GREB1, HHEX, RFC3, ATAD2,
TENM1, GABBR1, DNAJA3, GAD1, HELLS, LYN, MEF2C, ADM, KRT6B, GGH, AKAP1, PLXNA2, S100A8, ZC3H4, HLA-B, LRP4, EMP2, LRP8, POLE2

Down-regulated or lower (246):
TOM1L1, KLK8, GDF15, MMP19, PYCR1, SLC34A2, IFI16, MAGEA1, IFNAR1, DDIT3, GATA6, BLVRB, TXNIP, NPR1, IL15, IFI30, BAX, SHB, KLK7, HSPA4L, FDXR, EEF1A2, DAB2, RIOX2, MCOLN1,
CPB1, RBPMS, GASK1B, MOCOS, HLA-DQA1, ASS1, IFRD2, IFI44, IFT57, TCIM, CD1D, IL1A, PAK1, CDC42, SERPINA5, TM4SF20, PGF, PER1, CFTR, PSAT1, CETN2, CCL20, POF1B, CASP10, UPP1,
MX1, SDHA, GLRX, HMOX1, DNAJC12, MUC2, MDK, HLA-DPB1, LGALS4, NAT1, OTULINL, DSE, CCNG1, TLR4, HSPB8, MYLK, PROCR, CPVL, IFI44L, ADAMTS1, WT1, PHGDH, KLK1, NAPA, PPIC,
MGLL, SPR, MAP1LC3B, COX7A1, SQSTM1, ADH5, DES, ATF3, FILIP1L, CHMP6, SPATA20, UEVLD, RHOC, POLR2I, CCR2, SMPDL3A, AGR2, IRAK1, GUK1, CASP4, RNF167, E2F2, KRT18, TFPI2, KLK11,
LAP3, IL1B, ATF4, EPYC, GBP2, TNIP1, UFC1, HOXB6, WIPI1, AACS, SIGLEC1, RRAD, RBM47, C1QB, HOXB2, BPGM, BTG3, GABRE, TSC22D3, SESN1, DYNLT1, IFIT1, TRIB3, TPM2, PDZK1IP1,
CTH, RABAC1, NXN, TOB1, ORMDL2, INPP4B, HAX1, GOT1, F2RL1, CDR2L, MX2, ABCG1, KCTD12, REG3A, STK10, STUB1, HERPUD1, PDCD6, RARRES2, CTSC, PRDX2, MUC16, MS4A6A, UBE2B, SKAP2,
AOC1, TM7SF2, LCN2, STAB1, C1QA, STK3, NFATC3, NME4, RGS2, CXCL10, MVP, ALDH2, CYB5R1, ACTG2, ATP6V0B, CALCOCO2, TMEM106C, POLD4, PCOLCE, RUNX3, SYNM, CLGN, TRIM22, SLC44A4, IL1R1,
IL10RB, MAGEA4, RARRES1, TNFRSF10B, CDKN1A, NDUFS8, SLC12A2, SLC12A7, TGFBI, MUC13, COG2, CLCA1, VSIG4, MBOAT7, PAEP, LPIN1, IL32, MYO1E, AK1, TNNT1, DEFB1, SUGCT, SLC7A11, BLNK, LACTB2,
PLAT, PAGE4, VAMP5, ERCC1, IL10RA, REG1A, TNFRSF1A, AMDHD2, TMPRSS3, ECH1, MUC4, YME1L1, GAS6, SHMT2, MEIS2, FTH1, GSTT1, FAM50A, AMIGO2, GP1BB, CFB, OSR2, NUPR1, SPON1, PYCARD,
EIF4EBP1, HNMT, MYCL, CRYAB, PDGFD, KLK5, SPINK1, PAWR, NR2F1, RPS4Y1, INHBA, REXO2, ASNS, TES, TSPAN8, FAM114A1, HLA-DPA1, CHAC1, GPX3, SLC50A1, SMTN
